Perturbed factor: Tet1 (DataSet_11_214)
Organism: Mus musculus
Source: KnockTF
Method: differential expression after knockdown or knockout of a transcription factor or cofactor; direction is not given

Most changed genes, in the source's order (200):
Krt18, Krt8, Rnf128, Anxa3, Tagln, Phldb2, Cldn7, Accsl, Plin2, Taf7l, Pdcl2, Srgn, Rasef, Krt19, Nupr1, Prdm14, Slc25a24, Krt7, Thbs1, Mcf2, Phlda1, Cryab, Perp, Sfn, Col4a2,
Tinagl1, Rbm46, Prmt8, Morc4, Znf41-ps, Dusp4, Jun, Ap1m2, Ca4, 9130008F23Rik, Sox17, Prss8, Lgals1, Tmcc3, Pmaip1, Crlf1, Tet1, Trh, Zc3h12c, 2200002D01Rik, Macc1, Serpinh1, S100a6, Lrrc34, Baz1a,
Procr, Dusp6, Mical1, Acta1, Smim3, Tacstd2, Gsn, Apobec3, B2m, Clu, Hck, Cadps2, Cxcl16, Mal2, Hspa1a, Nostrin, Ttc9, Itga8, Csn3, Col4a1, Capn2, Rerg, Gli2, Hmga2, F3,
Amn, Cdc50b, Cdh9, Bmper, Crct1, Cyba, H2-Q2, Marveld2, Sos2, Khdc3, Plaur, Gstt2, Usp27x, Cldn6, Ppbp, Rhpn2, Pof1b, Hs3st1, Myo1f, Tnfrsf12a, Foxq1, Cmtm3, Lpar6, Rpl39l, Pcdh8,
Cubn, Fgfbp1, Cdcp1, Fhit, Sycp2, Crisp1, Pmp22, Atf3, Cited1, Ttpa, Rhob, Cpeb1, Dusp1, Notum, Myb, Inhbb, Capn3, 2410006H16Rik, Zbtb45, Fosl1, Ifitm1, Calcoco2, Cysltr1, Nanog, Slc40a1,
Map2k6, Ptgs2, Lmo4, Aire, Crb3, Slc15a1, Clic1, Zic5, Actn3, Aurkc, Reep5, Sord, Pcyt1b, Gpat2, Dsc2, Hbegf, Fndc3c1, Tgfbi, Sycp1, Lrrc2, Tcl1, Parva, Rhox5, Mpzl3, Efhd1,
Anxa1, Ly75, Csrp1, Vamp8, Prom1, Crym, Cald1, Klf6, Lhfp, Mlkl, Tmem54, Sgpl1, Grip1, Slc16a3, Zfp869, Slc47a1, Kcnk1, Jam2, Atp8b1, Rhox6, Arhgef16, Ldhb, Mras, Reep6, 2310030G06Rik,
Phf11d, Nt5dc2, Elovl4, Bhlhe22, Pdlim2, Prdm1, Radil, Manba, Crim1, Trim2, Cldn4, Ripk4, Rin1, Tchh, Gatm, Slco4c1, Prss23, Mex3b, Il33, Ptpn9, Cdhr1, Gfpt2, Dram1, H2-T13, Fgf17
